Organism: Homo sapiens
Source: Harmonizome dataset LINCS L1000 CMAP CRISPR Knockout Consensus Signatures
Set type: gene perturbation
Association: gene-gene associations by differential expression of gene A following perturbation of gene B
Measurement: gene expression by L1000 assay

Increased expression (249):
TLCD3A, LTF, TSPAN1, MT1F, MT1E, TACSTD2, FABP7, GABRP, PROM1, KRT19, CRYBG1, MT1HL1, MT1G, CASP10, LGALS13, MT1H, MAGEA3, LYZ, EPCAM, ASRGL1, RAB25, PLK1, S100A8, TPPP3, GUCY2C,
MYB, RAB4A, MYO5C, F2RL1, DRC9, IFT57, MT1X, HS2ST1, BBOF1, PTPRN2, MAP7, ADD3, CETN2, EPB41L4B, FAR2, FOXC1, EFEMP1, FEZ1, SPA17, CA2, ASH2L, NEBL, OAT, UQCRC2, DPYSL2,
CCP110, TMT1A, CLDN10, RNASET2, IL33, SH3YL1, NME5, NHERF1, TMEM231, YBX3, NT5E, ALDH1A1, SLC15A2, DAZAP2, FCGBP, ACTA2, ACVR1B, PSME1, SERPINB5, MLF1, LCN2, TNFSF10, IRF6, KRT15, GSTA1,
WWC1, HLA-DOB, TYRP1, MICB, GRAMD2B, TSPAN8, SYNE3, MLXIP, PLTP, SCNN1A, CHPT1, PRKD3, ASF1B, INSIG1, HS3ST1, SORBS3, AK4, DHRS9, CASP4, AGT, ZBTB35, TFF1, SORL1, TCP1, IQCK,
XPO7, VRK3, MSH2, UPK1B, COG2, CFD, C1RL, AQP1, ZFP36L2, RMND1, SERPINA5, B3GNT2, DRAM1, CCN2, PLPBP, DDHD2, MRPL18, GPNMB, MT2A, TFDP1, GRB14, IL17RB, CNOT8, JPT1, GCNT3,
ADI1, MSX1, NUDT21, RARRES1, BBOX1, LRRC23, ADAM28, SLC25A5, COBL, ATP6V0E2, SMAGP, SRPX, TCN1, FKBP5, S100A14, SPATS2L, CRISP3, SFRP1, SGK1, AKAP7, FUCA1, COPS7A, RGS10, SPAG6, OSR2,
MYBPC1, SERPINA3, ADORA2B, ZBBX, MYOF, VAMP8, CFAP298, PHYH, HEBP2, ABLIM1, MUC1, EZR, VNN1, C1S, RFC2, PRR7, SLC5A6, FXYD3, CDC42, AMD1, LMO2, ITGA6, NSDHL, ESRP1, MYBL2,
RBM3, IDH2, SUB1, PERP, GMDS, FPGS, PIGB, PROCR, ODAM, CTNNAL1, AQP4, MKI67, DENND2D, CRK, NUSAP1, S100A4, PAMR1, MARCO, DUSP22, CAMP, RNASE2, KRT7, SLC22A5, SET, OLFM4,
TDP1, CANX, RRM2, PPP1CB, PLLP, COX16, GRAMD1C, CYP3A5, C7, NOLC1, IFT52, PLSCR1, ABHD10, LPCAT3, H3-3B, MAGEA12, BLTP2, ZMYND10, TUBA4B, SEPHS1, SLC22A4, TFPI, SELENOP, PEG3, ATG5,
PLIN3, EML4, IRAK3, CAND1, DHRS2, MB, MACROH2A1, FLOT2, SLC1A1, ARL2BP, AQP3, NCAPG2, RPL14, SCGB2A1, GALNT3, KCNJ16, ACYP2, C1QBP, KCTD12, GPRC5A, CFAP20, GALNT6, CTSS, PITX3

Decreased expression (250):
RB1, FIS1, RGS1, CD320, NVL, CCL4, NID2, STK10, TWIST1, ASS1, FKBP11, MAF, ZMYM2, PDGFC, STAB1, EML3, CST7, SNAI2, COMP, BRD4, TGFB1, CXCL10, MPPED2, IL7R, MMP1,
WT1, CHAC1, BASP1, JCHAIN, CXCL13, CD69, GZMA, PDZD2, CBS, PLK2, HMGCS1, RRBP1, SFRP4, OPN3, ID1, UCHL1, ROBO1, SLC7A5, GZMH, RCBTB2, CCL5, PCK1, UBR4, NFKBIE, ZEB1,
CTH, DDIT3, CNPY3, INHBB, DUSP2, YARS1, TRIB2, NEFH, FCGR2A, HSPA6, TAC1, PLAT, GRIA2, PRF1, RPS4Y1, TUBB2B, GABRE, AUTS2, PDE4D, VEGFA, SPRY1, ITGAM, ZNF148, NR4A2, NAV2,
STC2, PCDH17, DEGS1, KDM5D, IFRD1, AIM2, SEMA3C, EIF1AY, LRPAP1, SERPINI1, NOTCH3, ITM2B, TSPAN15, PIEZO2, JMJD6, ZBTB20, TYROBP, C3AR1, TPST2, ABCB6, N4BP2L2, FUT8, DNAJA3, PTN, HSPA2,
GBA1LP, SCUBE2, FCGR3B, THBS1, SLC26A2, KLRK1, CDH11, PLVAP, MYO1F, SAMSN1, NEO1, CUX1, SLC3A2, EPB41L3, LEF1, KCNE4, PJA1, ADIRF, CTSW, SKIC3, TSC22D1, TRIO, GPR137B, DUSP6, GREM1,
RGCC, MTF2, FNDC3A, PPBP, SCG5, PTBP2, CNIH4, UBE2D1, CDH2, AOPEP, BEX3, TPP1, PHLDA1, HBP1, GTPBP2, IL10RA, WWC3, GNMT, FZD10, HSPG2, SLAMF7, TLN1, PPP1R1A, LDOC1, PLXNC1,
SLC75A1, RETREG2, MAPK8IP3, FBN2, KLHL21, H2AC6, MICU2, ADGRL4, SNAP25, DSP, MCOLN1, SPOCK2, IRS2, JARID2, EFNB2, SLC30A1, XCL1, RCAN1, LCK, PAEP, GSTT1, RNASE1, CLEC7A, IGFBP4, BID,
NCDN, NBL1, NEAT1, RARRES2, ZNF160, KRT14, ZNF532, RGS4, C1QB, WIPF1, GZMB, WARS1, ABCC10, SPON2, ZSWIM8, INTS6, SIRT1, COL11A1, CDK17, ATF7IP, LAMA4, STAG2, INSL3, ANKRD11, RARA,
SUPV3L1, KDR, BCHE, G3BP1, PER1, NPIPB3, TNS2, ZNF562, EIF4G3, MAP7D1, KANK1, JUNB, LYPD1, NUMA1, FLT1, PPIE, KLF2, FBXW12, FAM110B, ZNF91, MAN2C1, ABCC4, ISG15, MAFB, TSC22D3,
RIT1, ADGRG2, TIMP3, MXRA8, FTH1, E2F3, PPP1R15A, ITGA4, RAPSN, KRT17, PLOD2, WDR45, TIMM22, JMJD1C, PLXND1, QKI, AQP9, COL16A1, RNF6, IDO1, MMP13, CDK13, ICAM2, SKIC2, SDC3

Gene set: PEAK1
pseudopodium enriched atypical kinase 1 (NCBI Entrez Gene Database, 79834)
Link: https://ncbi.nlm.nih.gov/gene/79834
